# 18β-Glycyrrhetinic acid_Panc 03.27

Organism: Homo sapiens
Source: Harmonizome dataset Tahoe Therapeutics Tahoe 100M Perturbation Atlas
Set type: drug perturbation
Association: gene-drug perturbation associations by differential expression of gene following drug perturbation
Measurement: gene expression by RNA-seq

18β-Glycyrrhetinic acid perturbation in Panc 03.27 cell line (Tahoe Therapeutics)

Increased expression (100):
- HSP90AA1 (heat shock protein 90 alpha family class A member 1)
- ZSWIM6 (zinc finger SWIM-type containing 6)
- PABPC1 (poly(A) binding protein cytoplasmic 1)
- LOC102724023 (glutamine amidotransferase class 1 domain containing 3B)
- POTEF (POTE ankyrin domain family member F)
- B2M (beta-2-microglobulin)
- PCBP2 (poly(rC) binding protein 2)
- TJP1 (tight junction protein 1)
- RPL23 (ribosomal protein L23)
- HMGA1 (high mobility group AT-hook 1)
- CCNL1 (cyclin L1)
- RPS3 (ribosomal protein S3)
- NCEH1 (neutral cholesterol ester hydrolase 1)
- INTS6 (integrator complex subunit 6)
- IFI27 (interferon alpha inducible protein 27)
- RIMKLB (ribosomal modification protein rimK like family member B)
- HIVEP2 (HIVEP zinc finger 2)
- NDRG1 (N-myc downstream regulated 1)
- RPL37A (ribosomal protein L37a)
- HSP90AB1 (heat shock protein 90 alpha family class B member 1)
- RPS12 (ribosomal protein S12)
- SOX9 (SRY-box transcription factor 9)
- CTNNB1 (catenin beta 1)
- RPS19 (ribosomal protein S19)
- HLA-A (major histocompatibility complex, class I, A)
- AREG (amphiregulin)
- NR3C1 (nuclear receptor subfamily 3 group C member 1)
- EIF1 (eukaryotic translation initiation factor 1)
- VEGFA (vascular endothelial growth factor A)
- AKAP13 (A-kinase anchoring protein 13)
- RPL21 (ribosomal protein L21)
- MAST4 (microtubule associated serine/threonine kinase family member 4)
- CLDN4 (claudin 4)
- RPS17 (ribosomal protein S17)
- MT2A (metallothionein 2A)
- FOSL1 (FOS like 1, AP-1 transcription factor subunit)
- TPI1 (triosephosphate isomerase 1)
- PLAUR (plasminogen activator, urokinase receptor)
- HNRNPH1 (heterogeneous nuclear ribonucleoprotein H1)
- SMOC1 (SPARC related modular calcium binding 1)
- MYO1E (myosin IE)
- PHLDB2 (pleckstrin homology like domain family B member 2)
- PLPP6 (phospholipid phosphatase 6)
- DUSP5 (dual specificity phosphatase 5)
- OXSR1 (oxidative stress responsive kinase 1)
- ABTB2 (ankyrin repeat and BTB domain containing 2)
- DSCAM (DS cell adhesion molecule)
- GRB10 (growth factor receptor bound protein 10)
- RPL9 (ribosomal protein L9)
- C3 (complement C3)
- MAL2 (mal, T cell differentiation protein 2)
- RASAL2 (RAS protein activator like 2)
- IRS2 (insulin receptor substrate 2)
- RPL31 (ribosomal protein L31)
- ANKRD12 (ankyrin repeat domain 12)
- RPL12 (ribosomal protein L12)
- ARIH1 (ariadne RBR E3 ubiquitin protein ligase 1)
- SGMS2 (sphingomyelin synthase 2)
- ATP1B3 (ATPase Na+/K+ transporting subunit beta 3)
- APLP2 (amyloid beta precursor like protein 2)
- TXNIP (thioredoxin interacting protein)
- ATF3 (activating transcription factor 3)
- BRD2 (bromodomain containing 2)
- CALM1 (calmodulin 1)
- FTL (ferritin light chain)
- RPL18 (ribosomal protein L18)
- DCBLD2 (discoidin, CUB and LCCL domain containing 2)
- HBEGF (heparin binding EGF like growth factor)
- NFKBIA (NFKB inhibitor alpha)
- RPS14 (ribosomal protein S14)
- NUCKS1 (nuclear casein kinase and cyclin dependent kinase substrate 1)
- LUC7L3 (LUC7 like 3 pre-mRNA splicing factor)
- PLAU (plasminogen activator, urokinase)
- NAV2 (neuron navigator 2)
- TMBIM6 (transmembrane BAX inhibitor motif containing 6)
- SRSF3 (serine and arginine rich splicing factor 3)
- UGCG (UDP-glucose ceramide glucosyltransferase)
- MED13 (mediator complex subunit 13)
- ZFP36L1 (ZFP36 like 1 zinc finger CCCH-type)
- GBE1 (1,4-alpha-glucan branching enzyme 1)
- IFITM1 (interferon induced transmembrane protein 1)
- ADAMTS9 (ADAM metallopeptidase with thrombospondin type 1 motif 9)
- RAPGEF2 (Rap guanine nucleotide exchange factor 2)
- SAMD4A (sterile alpha motif domain containing 4A)
- PPARD (peroxisome proliferator activated receptor delta)
- MBNL1 (muscleblind like splicing regulator 1)
- JUP (junction plakoglobin)
- SQSTM1 (sequestosome 1)
- RPS13 (ribosomal protein S13)
- RPL36 (ribosomal protein L36)
- RPL19 (ribosomal protein L19)
- FOSB (FosB proto-oncogene, AP-1 transcription factor subunit)
- TSC22D2 (TSC22 domain family member 2)
- TIPARP (TCDD inducible poly(ADP-ribose) polymerase)
- WWC1 (WW and C2 domain containing 1)
- RPL37 (ribosomal protein L37)
- ARHGAP26 (Rho GTPase activating protein 26)
- NR4A2 (nuclear receptor subfamily 4 group A member 2)
- TES (testin LIM domain protein)
- PCDH1 (protocadherin 1)

Decreased expression (100):
- TMSB4X (thymosin beta 4 X-linked)
- AHNAK (AHNAK nucleoprotein)
- PARP14 (poly(ADP-ribose) polymerase family member 14)
- TPM4 (tropomyosin 4)
- GAPDH (glyceraldehyde-3-phosphate dehydrogenase)
- DSG2 (desmoglein 2)
- PTMA (prothymosin alpha)
- ANXA2 (annexin A2)
- HSPA5 (heat shock protein family A (Hsp70) member 5)
- ACTG1 (actin gamma 1)
- CANX (calnexin)
- HLA-E (major histocompatibility complex, class I, E)
- EMP1 (epithelial membrane protein 1)
- KDM3A (lysine demethylase 3A)
- CD2AP (CD2 associated protein)
- VCL (vinculin)
- ITGB1 (integrin subunit beta 1)
- IGFBP3 (insulin like growth factor binding protein 3)
- TPT1 (tumor protein, translationally-controlled 1)
- NPEPPS (aminopeptidase puromycin sensitive)
- KRT7 (keratin 7)
- KRT19 (keratin 19)
- ERRFI1 (ERBB receptor feedback inhibitor 1)
- TMEM123 (transmembrane protein 123)
- NT5C2 (5'-nucleotidase, cytosolic II)
- F3 (coagulation factor III, tissue factor)
- MUC4 (mucin 4, cell surface associated)
- RAD21 (RAD21 cohesin complex component)
- LAMC2 (laminin subunit gamma 2)
- HIF1A (hypoxia inducible factor 1 subunit alpha)
- ZFAND3 (zinc finger AN1-type containing 3)
- PARP4 (poly(ADP-ribose) polymerase family member 4)
- RIGI (RNA sensor RIG-I)
- TNFSF10 (TNF superfamily member 10)
- ACTN4 (actinin alpha 4)
- ANLN (anillin, actin binding protein)
- HSP90B1 (heat shock protein 90 beta family member 1)
- ANKRD10 (ankyrin repeat domain 10)
- H1-0 (H1.0 linker histone)
- CTNND1 (catenin delta 1)
- HLA-B (major histocompatibility complex, class I, B)
- MUC20 (mucin 20, cell surface associated)
- PATJ (PATJ crumbs cell polarity complex component)
- FUT8 (fucosyltransferase 8)
- STAT1 (signal transducer and activator of transcription 1)
- IFIT3 (interferon induced protein with tetratricopeptide repeats 3)
- PLSCR1 (phospholipid scramblase 1)
- SLC25A36 (solute carrier family 25 member 36)
- HLA-C (major histocompatibility complex, class I, C)
- CALM2 (calmodulin 2)
- MAML2 (mastermind like transcriptional coactivator 2)
- SYNGAP1 (synaptic Ras GTPase activating protein 1)
- RPL34 (ribosomal protein L34)
- RRBP1 (ribosome binding protein 1)
- AFF4 (ALF transcription elongation factor 4)
- BMPR2 (bone morphogenetic protein receptor type 2)
- SYT14 (synaptotagmin 14)
- YWHAZ (tyrosine 3-monooxygenase/tryptophan 5-monooxygenase activation protein zeta)
- SP100 (SP100 nuclear body protein)
- ITGA3 (integrin subunit alpha 3)
- RAB1A (RAB1A, member RAS oncogene family)
- JAK1 (Janus kinase 1)
- B4GALT5 (beta-1,4-galactosyltransferase 5)
- LOC112694756 (uncharaterized LOC112694756)
- KRT17 (keratin 17)
- ARFGEF2 (ARF guanine nucleotide exchange factor 2)
- GNAS (GNAS complex locus)
- RIOK3 (RIO kinase 3)
- ZC3HAV1 (zinc finger CCCH-type containing, antiviral 1)
- KRT18 (keratin 18)
- MINDY2 (MINDY lysine 48 deubiquitinase 2)
- EIF4A2 (eukaryotic translation initiation factor 4A2)
- PHF3 (PHD finger protein 3)
- NSD3 (nuclear receptor binding SET domain protein 3)
- ARPC2 (actin related protein 2/3 complex subunit 2)
- ETV6 (ETS variant transcription factor 6)
- SLC38A1 (solute carrier family 38 member 1)
- IQGAP1 (IQ motif containing GTPase activating protein 1)
- COPB1 (coat protein complex I subunit beta 1)
- OGA (O-GlcNAcase)
- RNF213 (ring finger protein 213)
- EFNA5 (ephrin A5)
- YWHAE (tyrosine 3-monooxygenase/tryptophan 5-monooxygenase activation protein epsilon)
- RUNX1 (RUNX family transcription factor 1)
- SULF2 (sulfatase 2)
- ARF1 (ARF GTPase 1)
- MARCHF6 (membrane associated ring-CH-type finger 6)
- ITGA2 (integrin subunit alpha 2)
- SEMA4B (semaphorin 4B)
- SIPA1L3 (signal induced proliferation associated 1 like 3)
- SENP5 (SUMO specific peptidase 5)
- KRT8 (keratin 8)
- APP (amyloid beta precursor protein)
- LAMA4 (laminin subunit alpha 4)
- NRIP1 (nuclear receptor interacting protein 1)
- P4HA1 (prolyl 4-hydroxylase subunit alpha 1)
- SERPINB6 (serpin family B member 6)
- CBFA2T2 (CBFA2/RUNX1 partner transcriptional co-repressor 2)
- LASP1 (LIM and SH3 protein 1)
- PARD3 (par-3 family cell polarity regulator)
